# Down Sydrome iPSCs GSE52249

Organism: Homo sapiens
Source: Enrichr library RNA-Seq Disease Gene and Drug Signatures from GEO
Set type: genes differentially expressed between conditions of a GEO RNA-seq study
Resource: http://www.ncbi.nlm.nih.gov/geo/

Up-regulated or higher (498):
AASS, ABCA1, ABHD12B, AC007325, ADAR, ADRM1, AEN, AFG3L2, AHCY, AKIRIN1, ALPL, ANAPC1, ANPEP, AP1M2, AP1S2, APELA, APOE, APP, ARFGEF1, ARFGEF2, ARFGEF3, ARHGEF34P, ARHGEF5, ARIH2, ASCC3,
ASNS, ASS1, ATCAY, ATF4, ATIC, ATP2A3, ATP5F1B, ATP5PO, ATXN3, AURKA, B3GALT5, B3GNT7, B4GALT5, BBS9, BCAM, BCL9L, BEND4, BEX3, BRWD1, BTF3, C13orf42, C1GALT1, C6orf132, CALB1, CAPN1,
CARD11, CAVIN1, CBR1, CBS, CBX3, CCNC, CCT3, CCT4, CCT5, CCT6A, CCT8, CCZ1, CD24, CD2AP, CDCA7L, CDH1, CDH3, CDKN1A, CEBPZ, CEBPZOS, CECR2, CGN, CGNL1, CH507-9B2, CLDN6,
CLDN7, CLIC4, CLN8, CLTC, CLU, CNN2, CNOT1, COBL, COL6A1, COMMD7, COXFA4, CPNE1, CRIPTO, CRTAP, CSE1L, CSNK2A1, CTPS2, CXADR, CYCS, CYP1B1, CYP2S1, DAZAP1, DCN, DDX21, DDX27,
DHTKD1, DIAPH2, DIDO1, DNAJB6, DNMBP, DNMT3B, DPPA4, DPYSL3, DSG2, DSTN, ECPAS, EDIL3, EEF1A1, EEF2, EEIG2, EIF2AK1, EIF2AK4, EIF2S2, EIF2S3, EIF3A, EIF3B, EIF3C, EIF4B, EIF4G1, EIF5A,
EPCAM, EPHA1, EPRS1, ERBB2, ERBB3, ESRP1, ESRP2, ETF1, EXOC2, EZR, F11R, FABP5, FAM124A, FAM222B, FASTKD4, FBXO2, FGF2, FKBP4, FLNA, FLNB, FN1, FOXH1, FRAT2, FREM2, FTL,
FZD5, FZD7, G3BP2, GABRP, GARS1, GART, GCN1, GCNT2, GFPT1, GGCT, GID8, GLDC, GNA12, GNPNAT1, GNPTAB, GPC4, GPR176, GRAMD1A, GREM1, GRHL2, GRPR, GSTP1, HAPLN1, HEATR1, HELLS,
HHLA1, HK1, HLA-C, HMGA1, HMGN1, HNRNPA2B1, HNRNPF, HSD17B4, HSP90AA1, HSP90AB1, HSPA4, HSPA5, HSPA8, HSPA9, HSPD1, HYCC1, IARS1, ID1, IDO1, IGF2BP3, IGFBP3, IGFBP4, ILRUN, INPP5F, INSR,
INTS1, IQGAP1, ITPK1, ITSN1, JADE1, JARID2, KDM4A, KDR, KIF1A, KPNA2, KRT18, KRT8, L1TD1, LAPTM4B, LARGE2, LARP1, LARS1, LIN28A, LITAF, LMAN1, LPCAT1, LRAT, LRATD2, LRPPRC, LY6E,
LYPLA1, MACC1, MAD2L2, MAL2, MAN2A1, MAP7, MAPRE1, MARS1, MARVELD2, MCM3AP, MDH2, MDM2, MDN1, MED14, MEST, MGST1, MID1IP1, MKRN1, MLEC, MME, MMP1, MMP24, MMP3, MORF4L2, MRS2,
MT-ATP6, MT-CO2, MT-ND2, MT-ND4, MT-ND4L, MT-ND5, MT-ND6, MT1X, MTA3, MTHFD1, MTHFD2, MTRNR2L1, MTRNR2L12, MTRNR2L8, MYBL2, MYH14, MYO10, MYO1E, NAA15, NAA50, NACC1, NANOG, NARS1, NFE2L1, NFE2L3,
NHSL3, NLN, NLRP2, NME2, NMRK2, NOC2L, NOLC1, NOP56, NPM1, NUCLEOLIN, OAZ1, OLFM2, OSBPL10, PABPC1, PAIP2B, PAK1, PARP1, PATJ, PAWR, PCDH1, PCK2, PDIA3, PDIA4, PDLIM1, PDPN,
PDXDC1, PDZD4, PEBP1, PELP1, PFKP, PHB1, PHC1, PHC1P1, PHGDH, PIM2, PLAAT3, PLCB3, PLIN2, PLK1, PLS3, PMAIP1, PMM2, PODXL, POLA1, POLD2, POLR3G, POU5F1, PPIA, PPL, PPM1H,
PRAG1, PRDM14, PRDX1, PRDX6, PROSER1, PRR13, PRSS8, PSAT1, PSMA2, PSPH, PTAR1, PTBP3, PTGES3, PTMA, PTPRF, PTPRU, PXN, RAB11FIP4, RAB3B, RAB5A, RABGAP1L, RAC1, RACK1, RALA, RAP1GAP2,
RARRES2, RBBP7, RBM47, RBPJ, RBPMS2, RCC2, RFLNB, RIF1, RIMS4, RNF114, RP11-313J2, RPL12, RPL24, RPL8, RPN2, RPS12, RPS18, RPS2, RPS21, RPSA, RRAS2, RRM2B, RRP1B, SALL4, SAMHD1,
SAP18, SCAMP5, SCGB3A2, SCNN1A, SCRN1, SEMA6A, SEMA6B, SEPHS1, SERBP1, SERPINB9, SET, SF3B3, SHISA5, SHMT2, SINHCAF, SIRT1, SKA3, SKIL, SLC16A1, SLC1A5, SLC25A39, SLC38A1, SLC39A10, SLC39A14, SLC3A2,
SLC44A1, SLC7A2, SLC7A3, SLC7A5, SMARCD2, SMS, SND1, SNRPB, SNRPN, SNX5, SON, SORL1, SPART, SPINT1, SPINT2, SSB, STC1, STC2, STK35, STOM, STRBP, STX3, SYT2, TALDO1, TARS1,
TBC1D1, TCEA1, TCF7L1, TCOF1, TDRP, TENT5B, TERF1, TFAP2C, TFRC, TGM2, THBS1, THY1, TJP2, TJP3, TKT, TMED2, TMEM167A, TMEM64, TNPO3, TOMM7, TPM1, TPM3, TPST2, TRIM28, TRIM71,
TTLL12, TUBA1C, TUFM, TXLNG, UBE2G1, UCHL1, UGP2, UNC5B, URB1, USO1, USP25, USP28, USP32, USP44, USP9X, VASH2, VASP, VAT1, VOPP1, VSIG10, VWDE, WDFY1, WDHD1, WDR1, WDR43,
XPO1, XPOT, XRN2, YARS1, YBX3, YWHAB, ZFP36L2, ZFP42, ZNF107, ZNF121, ZNF208, ZNF217, ZNF398, ZNF518A, ZNF589, ZNF649, ZNF770, ZNF788P, ZNF826P, ZNF850, ZNF90, ZNF93, ZSCAN10

Down-regulated or lower (494):
AMOTL1, GTF2I, HNRNPUL2, KPNB1, SREBF2, FBLN1, TAGLN, SERPINE2, SRSF2, PFN2, FADS2, ZNF664, CNTFR, HP1BP3, MEGF8, RBM5, TP53I11, PIP4K2B, LMNB2, SRRM2, RPL4, EGR1, COTL1, RCN1, POU3F2,
TLN1, ZFHX3, IL17RD, TCF12, VANGL2, EIF4G2, CBX5, COL2A1, FZD3, GBX2, HACD3, TMPO, PABPN1, FSTL1, YWHAG, RBM3, LAMB1, HMGB1, RAD21, MIB1, FST, AC010970, RBBP4, CORO1C, RPL31,
PHC2, VASH1, SDK2, CCND1, TUBB, DNAJA1, TRIOBP, GNB4, NRP2, PCDH10, PCDHGB6, PRDX2, CUX1, TUBB4B, ARHGEF40, ZNF516, RPL41, SRSF3, PBX2, SPRY4, TRIM44, KHSRP, FADS1, HMGN2, CDC42BPB,
ADGRL2, NME4, CDK6, LTBP4, CRABP1, TENM3, QKI, CENPF, PEG10, LDHA, NSD2, BCL9, GJA1, CAND1, HNRNPU, PRKCSH, WNK1, PPP1CB, TUBA1A, EEF1G, HMGA2, HMGCR, NID1, ANXA6, DHCR24,
TNC, DLG5, NUCKS1, GNAS, SMC4, HNRNPK, GNAI2, LOXL2, KDM5C, KIF1B, SLC2A3, VIM, COL6A3, GAPDH, BCLAF1, GREB1L, PCBP2, TRIP12, MORF4L1, ZIC2, RPL10, ATP5MC2, CALM2, ZMIZ1, COL1A1,
VAT1L, PTOV1, MAP7D1, NOTCH1, SRSF5, TEAD1, RPL15, SLIT2, SACS, FYN, IGF2BP1, TUBB2A, CCN2, NKD1, FBN2, PGAP1, ZNF638, BOC, SH3PXD2B, FARP1, SLC5A3, DPYSL5, FOSB, HSPG2, ENO1,
PTPN13, COL5A2, YAP1, GALNT2, MDK, RDX, NR6A1, RBMX, FBLN2, BZW1, ABI2, PLXND1, GNB1, TCAF1, NUMA1, SALL1, KDM3B, PTPRZ1, MYH9, ZNF608, CTBP1, STT3B, PCDHGC3, MAP4K4, EID1,
ODC1, TMSB10, TUBA1B, KLHL4, HDGF, MSN, MTA2, RHOB, CHD7, HDAC2, PTPRS, ZEB2, HNRNPR, MSI2, PTP4A2, MT-ND1, DUSP6, CENPE, IFITM2, SLC2A1, SIPA1L2, ASPM, MXRA5, ANP32B, TMEM123,
SFRP2, MTCL2, C14orf132, CHD4, COL4A2, IER2, KHDRBS1, PRKDC, ENC1, NR2F1, PSAP, CHD3, PAM, ARHGAP21, ZKSCAN1, DDX17, ARPP19, FOS, NEFM, MCM4, RPLP1, MRC2, RPS3A, IGFBP5, EDNRB,
DEK, TMEM132A, SMARCA1, PKM, NEO1, PTMS, UBE2R2, FGFR1, COL3A1, MAP2, PAFAH1B1, SPARC, CNN3, HMGCS1, MT-CO3, H2AZ1, ECE1, TBC1D9B, INPPL1, FZD2, TOP2B, RPS23, ANP32A, RGMA, EP400,
RBFOX2, KMT2E, GLG1, SOX11, PEA15, SETD5, ARID1A, CCNI, TCF4, CDH2, EFNB2, SLC38A2, POLR2A, HNRNPA3, ANP32E, ADD1, UHRF1, GANAB, JUND, LMNB1, SPRY2, COL18A1, SMC1A, NASP, MT-CYB,
CACHD1, ZC3H11A, VCAN, NRIP1, ANXA5, SERPINH1, ATXN7L3B, MCM7, CCND2, MEX3A, TP53BP1, TSPAN3, YBX1, IDH2, MYL9, HNRNPA0, ACVR2B, CALD1, PTK2, TXNIP, EFNB1, AGRN, SEMA3A, CRB2, VCL,
FTH1, CNTNAP2, SFRP1, IGFBP2, CPS1, TMSB4X, CD276, DCHS1, RBM15B, UBA1, ACTG1, FSCN1, ATP1A2, RPS4X, IFITM3, IGF2, UBB, FASN, NREP, MEIS3, AP2B1, LPP, TOP2A, UBC, TPR,
TUBB2B, CRABP2, FKBP10, PDK1, CTNNB1, MAGED2, SRP9, NES, CDK5RAP2, WLS, ILF3, IRX2, STMN1, KMT2A, CIRBP, SMARCE1, MAGED1, MACROH2A2, DYNC1H1, DPYSL2, SFPQ, STRA6, DTX4, USP22, IGDCC3,
CKAP2, HNRNPH1, HNRNPA1, PHIP, COL1A2, SNRNP200, BNIP3, TPT1, H2AX, MACROH2A1, ITPRID2, OBSCN, PGAM1, MARCKS, TGFBR1, TTC28, ZFP36L1, H3-3A, PXDN, PCM1, MYH10, DHFR, SELENON, FAT1, BTBD3,
CCDC88A, H1-10, LAMA1, ID3, ZNF423, FRMD4A, OLFML3, RPS11, SDC3, FDFT1, HMGB2, ACTR2, CAPN2, CDH6, FAM168B, ZNF618, NAP1L1, SOX2, PGK1, COL5A1, MAP1B, MIF, IGF1R, RPL5, COLGALT1,
DCAF7, HIPK2, CBX1, PTN, SLC25A3, NSD3, TSPAN18, PGM1, H1-0, SOX9, RGMB, ADCY6, IGF2BP2, DDR1, ITGB1, TTYH3, LIFR, SPEN, PREX1, GJC1, PTX3, GREB1, YWHAQ, RPS20, DENND5A,
MCM2, TPI1, TPM4, ALDOA, MARCKSL1, DDX5, MATR3, TYMS, TRIM2, TRIB2, RTN4, HNRNPDL, H3-3B, CFL1, KIRREL1, YWHAZ, MYL6, BCAT1, RPL6, ARL6IP1, COL4A1, EPHA4, MKI67, SPAG9, RHOBTB3,
NF1, CALM3, WSB1, DOCK1, PCDH18, CPXM1, NOTCH2, EWSR1, SF1, CLSTN1, CEP170, PLXNA1, GDI1, NISCH, KIF5B, MN1, MACF1, COL26A1, TNRC18, YWHAE, TTC3, RPLP0, CKAP4, TMBIM6, BAHCC1,
SYNE2, PANK3, BGN, SMCHD1, BNIP3L, CELSR2, SLC35E2B, HNRNPC, JUN, NONO, PRTG, PIK3R1, TSPAN14, TIA1, DOCK7, RPL9P8, ITGA5, PRRC2B, RBM8A

Study: GSE52249
